Organism: Homo sapiens
Source: Harmonizome dataset NIBR DRUG-seq U2OS MoA Box Gene Expression Profiles
Set type: drug perturbation
Association: gene-drug perturbation associations by differential expression of gene following drug perturbation
Measurement: gene expression by RNA-seq

Increased expression (11):
- RPLP2 (ribosomal protein lateral stalk subunit P2)
- RPL37 (ribosomal protein L37)
- RPS21 (ribosomal protein S21)
- SELENOW (selenoprotein W)
- RPS29 (ribosomal protein S29)
- TMA7 (translation machinery associated 7 homolog)
- SPCS1 (signal peptidase complex subunit 1)
- ATP5F1E (ATP synthase F1 subunit epsilon)
- RPL38 (ribosomal protein L38)
- RPL31 (ribosomal protein L31)
- TMSB10 (thymosin beta 10)

Decreased expression (5):
VPS18, ATP6V0C, LRPAP1, ARF1, SIL1

Gene set: AC-10-PK69_1uM
Dose=1uM, Etoricoxib, Cyclooxygenase-2 Inhibitors;Non-Steroidal Antiinflammatory Drugs targeting PTGS2 (Novartis, 123619)
Link: https://pubchem.ncbi.nlm.nih.gov/compound/123619
